Set: ADORA3
Species: Homo sapiens
Database: Harmonizome dataset LINCS L1000 CMAP CRISPR Knockout Consensus Signatures
Description: adenosine A3 receptor. This gene encodes a protein that belongs to the family of adenosine receptors, which are G-protein-coupled receptors that are involved in a variety of intracellular signaling pathways and physiological functions. The receptor encoded by this gene mediates a sustained cardioprotective function during cardiac ischemia, it is involved in the inhibition of neutrophil degranulation in neutrophil-mediated tissue injury, it has been implicated in both neuroprotective and neurodegenerative effects, and it may also mediate both cell proliferation and cell death. Alternative splicing results in multiple transcript variants. This gene shares its 5' terminal exon with some transcripts from overlapping GeneID:57413, which encodes an immunoglobulin domain-containing protein. [provided by RefSeq, Nov 2014] (NCBI Entrez Gene Database, 140)
Link: https://ncbi.nlm.nih.gov/gene/140
Set type: gene perturbation
Association: gene-gene associations by differential expression of gene A following perturbation of gene B
Measurement: gene expression by L1000 assay

Increased expression (250):
MAP7 LXN GJA1 RARRES1 CD69 LTF S100A7 METRN SERPINE2 CST7 SPARCL1 ADAMDEC1 TARP AQP3 SNAP25 HOPX TENT5C SLC4A4 PLAU GRIA2 FBXO11 KRT6A SAT1 SLC2A5 OLFM4
ZDHHC6 PSMD10 PI3 CD59 IFITM1 CNTN1 PLSCR4 CD48 SLC15A2 PITPNC1 TMEM158 NTS ANXA1 ITGAE PRTN3 SFN AMD1 VCAM1 GPM6B CAMK2N1 RGCC SCD ACE2 AKR7A2 MPO
OAT BCL11A TSPAN6 FOXF1 PTPRD KLRB1 CDH3 RPA3 EAF2 SLC16A1 AQP4 H2AC8 PDLIM1 CD2 SH3YL1 FABP5 GSTO1 ALOX5AP HERPUD1 PRKACB KRT20 S1PR1 MMP12 CXCL13 HS2ST1
TSPAN7 TMEM126B EREG CAVIN2 FKBP11 MGAT4A SPINT2 ITGA8 STOM VSNL1 CDH1 CPA3 SMURF2 AKT3 PCK1 CA4 BBOX1 ACP3 HPGD CREB3L2 GPM6A DCK ATP8A1 SRGN CD320
HPGDS WFDC1 SNCA CLEC2B HILPDA MT1F MT1E NPR3 GLUL SERPINI1 TACSTD2 RHOB TFEC NOX1 FAM162A MALL NME4 TMEM38B ENPP4 H1-2 CCL5 CD8A S100A2 DSG3 STX8
GYPC RFNG RGS1 TMEM106B ACYP2 CSGALNACT1 QDPR TMX1 APOC1 ADPRM MAGEH1 BNIP3 ATP6V1D ABHD10 ABCG2 CDC42 ALDH6A1 RUBCNL PDE4D SPRR1B GALNT1 SLC1A3 DNAJC15 TDP2 C1orf115
GBA3 ARHGEF9 NDUFB6 DNAJB9 RPL36 AOC1 GPR18 COMMD10 CGRRF1 KRT5 KLRK1 GZMA TKTL1 CD9 CRIPT CTNNA2 ZFP36L2 STXBP2 COG5 SUB1 SAMSN1 GFAP GIPC2 PDE4B AMACR
LRRC19 SLC17A3 ACSL6 PARM1 HLA-F-AS1 B3GNT2 SLC27A2 CLDN10 NXT2 RCAN1 CLCA4 ATP5PD SATB2 RAD23B MYLIP MDFIC NKG7 KCNN2 GCLC MGST3 MRPS33 NCAN TEK CLCA1 CTSW
CEL TCF21 CYTIP LAPTM5 COPS7A CRYM ATG5 REXO2 ADIRF ISCA1 KAT7 NR2F1 KRT6B PLOD2 PRR5L CAMLG TOPORS CSRP3 ZG16 FCGBP CREM PLP1 PIN1 BNIP3L BPGM
MAT2B SLC14A1 SDHAF3 TZMP1 LTBP1 CD58 EVI2A NDUFA7 SIDT1 GTPBP8 COL4A5 SLC2A4RG S100B MAN1C1 PRF1 SELENOT PTTG1 LGALS3 ATP8B4 SNCAIP TAL1 TSPOAP1 PDLIM3 SPOCK2 HSD17B6

Decreased expression (249):
HSPA1A, MAGEA3, MX1, MGLL, RTN2, DEFB1, PDGFC, ALB, G0S2, ADO, AKR1C2, RPS4Y1, MDK, TGFBI, MAGEA12, FABP4, EGR2, TFPI2, LY6E, SSBP2, UCP2, ASNS, MAGEA1, OXTR, AKAP12,
TWIST1, NID1, SPINK1, PPARG, AZGP1, POLR2D, TSPAN8, ZFPM2, NCOA3, SERPINA1, SEMA3C, TXLNA, BMP2, ISG15, VCAN, PCOLCE, CDKN1A, HMGN3, IFI6, PLBD1, PEG10, AOPEP, BICC1, LAMB3, ADGRG2,
NFATC3, CYP1B1, GNG11, TBC1D9, CD55, LYPD1, DBN1, C5AR1, THBS2, PTP4A3, MBOAT7, ADIPOQ, HSPA6, NCF2, HSD17B2, F3, MX2, SLC43A3, SYNE3, DCN, DCLK1, SERPINA5, DHRS2, C4BPB, SH3TC1,
COL14A1, CBS, CFD, BST2, RUNX1, IGF1, TGFB3, TNNC1, L1CAM, PLXNB2, TNNC2, MB, ANO1, HOXC6, TRIB3, TM4SF4, CRYAB, STIP1, HMOX1, IGFBP1, SYBU, ATF3, IL1RN, SLC38A1, NBEA,
CYP4B1, AKR1C1, IL1R1, CX3CR1, PMM2, ULK1, ELN, CRP, GAB2, APOB, THBS4, GEM, COL16A1, IER5, TGFA, FLRT3, MYRF, KLK11, PALMD, ACSL1, FGG, ACKR3, CFH, RNF128, NT5E,
FAM50A, SGCE, IRS1, CHST15, NUDC, SLN, DYRK3, MLLT11, ZFHX4, ARID4A, ATG101, SDC4, IFI30, PXDN, SKIC2, IFIT1, HOMER2, STUB1, PLAAT3, KMT5B, GAREM1, PLIN1, NPIPB3, LAMA2, FGFR1,
ADAMTS1, MVP, AMOTL2, FADS3, GPC3, SLC6A14, DDAH2, FHOD3, TNFRSF10B, TPPP3, MAB21L1, THBS1, EHHADH, ZMAT3, ANKRD11, TBC1D8, MYL1, ESYT1, FIS1, GCHFR, GRP, GALNT6, RBM47, LIF, TUBB2B,
EXT1, C4BPA, HOXD1, CP, PELI1, CKM, ERBB3, APOH, FGL2, TPM1, OGN, NMU, DYNLL1, HOMER1, JUP, TNNT1, PCDH9, PDZD2, TYMP, FBXW12, POSTN, CHKA, TFF2, MXRA5, SLIT2,
ZNF160, DDX21, GADD45A, FGA, AHSG, STEAP3, LMNA, LMO2, CDC45, DPYSL2, IRAK1, RRP12, SOBP, APOA1, ASGR2, BHLHE41, POLDIP2, NADK, WDR13, ADGRE5, ANXA5, PNN, TNNI2, CPE, TIMP1,
MRPL28, MYH10, SOCS1, MAGEA4, CFI, PLEC, EHBP1L1, SETBP1, IFIT3, KLF11, VNN1, CEBPB, SLC7A11, TMEM63A, PER3, AMDHD2, CD14, RIPK4, ITIH3, SCGB2A1, ALOX5, NPY1R, RXYLT1, ENAH
